Organism: Mus musculus
Source: Enrichr library RNAseq Automatic GEO Signatures Mouse
Set type: genes differentially expressed between conditions of a GEO RNA-seq study

Up-regulated or higher (250):
Anxa8, Psmb8, Lgals3, Miga1, Timeless, A630001G21Rik, Zfas1, Emilin2, Prkar2b, Adora2b, Atf5, Slc4a10, Arrdc1, Commd7, Tspan4, Anxa2, Gpr132, Adig, Gm5559, Sumo1, H2-K1, Stap2, Trim47, Tmem221, Chd9,
Sdccag8, Ccr7, Rcan1, N4bp3, Bst1, Ifitm2, Sphk1, Dbndd2, Lrg1, Cidec, Samsn1, Spi1, Ifi27l2a, Mad2l2, Pmaip1, C2, Rorc, Ifi27, Atp1a2, Vav1, Acvr1c, Tbl2, Tssk6, Havcr1, Cd52,
Oas1c, Nle1, Irf7, Lmna, Rpl10-ps6, C3, Keap1, Map2k3, Plcd3, Scd1, Psme1, Arpc1b, Phlda3, Tapbp, Ydjc, Ccdc69, Ddit3, Hp, Fkbp5, Pinx1, Selenow, Slc36a2, Fcer1g, Rec8, Rtkn,
Cyp2d9, Chil3, Traf2, BC017643, Tsku, Ier5l, Cep85, Snx11, Ubash3b, Cfd, Ifitm3, Acaa1a, Siglec1, Cpne8, H2-T22, Lag3, Idnk, C1ra, H2-D1, Relt, Hcls1, Cd72, Cnbd2, Lrrc25, Pcsk9,
Nip7, Psma5, Traf1, Timp4, Mvp, Adipoq, Pcdh19, Dph2, Plin1, Cblc, Ltbp2, Ucp1, Spon1, Mrap, Pomgnt2, Tubb5, Bok, Srsf7, Nfkbia, Clstn3, Fabp4, H2-T23, Gnl1, Rasl11b, BC025446,
Apoc3, Cry2, Crlf2, Adgre4, Zdhhc18, Ghrhr, Ly6a, Stom, Cep131, C3ar1, Slc31a2, Igsf8, Pou2f2, Msln, Ubtd1, Cdo1, Vim, Cib2, Ly6f, Sdc3, Orm1, Elk4, Cd14, Apol7c, Xtbd1,
Lingo4, Rac2, B3gat1, Fbxo6, Tuba1b, H2-M3, B2m, C4b, Itgam, Cdt1, Plac8, Lypd8, Usf1, Dio2, Myo1g, Ier5, Tbx18, Cdc42ep4, Gzma, Tnnt2, Sirpb1c, Ms4a6c, Tubb2b, Sidt1, Arl5c,
Ly6c1, H2ac25, Recql5, Angptl7, Bst2, Rhog, Serping1, Armc7, Mgst1, Them6, Apod, Arxes2, Efna3, Lgals3bp, AC152063.15, Milr1, Cnp, Srp68, Nat8l, Clec2d, Map7d1, Clec4a3, Ecscr, Nasp, Tspo,
Tm4sf1, Hck, Adarb2, Hps6, 4930486L24Rik, Eif6, BC022687, Prpf38a, Noc4l, Pdpn, Dexi, Cp, Tubb6, Esyt1, Tmsb10, Apoc1, S100a11, Txn1, Ly6e, Ccl5, Cldn7, Cxcl1, Tnc, Tuba8, Spmip3,
Cyth4, Rarres2, Sertad1, Psme2, Ccl19-ps4, Ms4a6b, Plaat3, Ifitm1, Hk2, Omp, S1pr1, Wfdc17, Muc3a, Efna4, Pilrb1, Cbr3, Prr15, Cfb, Ms4a4c, Spint2, Tuba1a, Tubb2a, Cry1, Hmgb1-ps2, Clec4a1

Down-regulated or lower (250):
Myom3, Plcxd2, Lrp2, Ccser2, Npnt, Ppp2r5e, Pde7b, Tyw3, St8sia1, Zfp937, Dab2, Tc2n, Wls, Wnk1, Slc8a1, Erich6b, Prps2, Pcdhb19, Sash1, Syne1, Gria3, Clip4, Camkmt, Nbea, Rasal2,
Ppp2r2b, Shank2, Spata31f1b, Ces2b, Fancd2os, Kif11, Ugt2b34, Arrdc3, Plcl1, Ccdc158, Ror1, Ankrd34b, Ttc28, Clmp, Slc13a3, Enox1, Mfap3l, Ank2, Zfp655, Piezo2, Hmgcll1, Strbp, Kl, Ptprm, 1810049J17Rik,
Dpp4, Gm11847, Gpr155, Slc1a1, Rlf, Shld2, Grid1, Slc2a2, Gatm, Igfbp3, Klf9, Zim1, Dusp6, Dnajc6, Sgpp1, Esrrb, Fgf9, Tmem64, Chst15, Gm2163, Fut9, Slc2a13, Dock1, Cldn8, Arhgap24,
RP23-385G14.1, Ntn1, Perm1, Ntn4, Mmp12, Kansl1l, Tmem184c, Reps2, Atp6v0d2, Wwp1, Scrn3, Mycl, Osbpl8, Resf1, Robo2, Rab3b, Gm13237, Cdkl1, Rbbp9, Gfm1, Thsd4, Cep128, Slc52a3, Cited2, Asxl3,
Ulk4, Tspan2, Fam221b, Peg3, Mmp13, Kcnj1, Rsrc1, Rap1gap2, Ccdc170, Ube2e2, Esrrg, Nxt2, Galnt2, Dach1, Zbtb44, Pcdhb14, Cd209a, Cpox, Plcb1, Tars3, Ptpru, Slc25a16, Slc12a1, Far1, Epb41l3,
Fnip2, Abcg2, St6galnac3, Slc7a8, Mims1, Eogt, Ddc, Thra, Magi1, mt-Nd6, Cacna1a, Dzip1, Thsd7a, Wdr89, Gm13301, Dock9, Gm12948, Ece1, Papss1, Slc34a3, Prkca, F5, Trabd2b, Fbxl3, Atp6v1a,
Gm38392, Ryr2, Pde7a, Slc9a2, Tenm2, Trpm6, Cenpe, Fads6, Slc10a1, Epb41l5, Vps41, Slc5a12, Chst11, Agbl4, Vwa2, Hspa12a, Fam81a, Ctbs, Lrrn1, Atp1b2, Abcd3, Prkd3, Usp3, Clec10a, Unc5c,
Mmp15, Cenpa, Acss1, Irs2, Nek7, Acadsb, Msh3, Cyp4a32, Hps5, Pcdh12, Pm20d1, Lonp2, Rdh10, Elovl2, Slc47a1, Gspt1, Mttp, Efhd1, Med12l, Itgb6, Zfp148, Zfp991, Spc25, Ccdc85a, Ppargc1a,
Adam11, Tmem237, Cyfip2, Daam2, Slc5a8, Arhgap6, Bnc2, Stxbp4, Limch1, mt-Cytb, Scoc, Cftr, Pspc1, Cnr2, Gabrb3, Map7, Cpeb3, Slc16a7, Tbc1d16, Tmem229a, Vldlr, Myrip, Fbl-ps2, Mgl2, Ankrd44,
Pank3, Zbed6, Fhod3, Egf, Cdh4, Csdc2, Xcr1, Apbb2, Mpp3, Snx4, Tox3, Pde1a, Plxna4, Adcy1, Clec2h, Slc16a12, Fam161a, Klhl29, Ctnna2, Gls, Spire1, Ankib1, Prkacb, Plp1, Enpep

Set: Proximal Tubules Nanocages Filtration GSE131922 2
Study: GSE131922
